Set: CPC010 VCAP 6H-BRD-A68065211-10.0
Species: Homo sapiens
Database: Enrichr library LINCS L1000 Chem Pert
Set type: genes differentially expressed after treatment with a drug or compound
Resource: https://clue.io/

Up-regulated or higher (69):
- AASS (aminoadipate-semialdehyde synthase)
- ABCD3 (ATP binding cassette subfamily D member 3)
- ADH5 (alcohol dehydrogenase 5 (class III), chi polypeptide)
- AKAP8L (A-kinase anchoring protein 8 like)
- ALDH3A2 (aldehyde dehydrogenase 3 family member A2)
- AMT (aminomethyltransferase)
- AMZ2 (archaelysin family metallopeptidase 2)
- ANKRA2 (ankyrin repeat family A member 2)
- APOE (apolipoprotein E)
- ARHGAP28 (Rho GTPase activating protein 28)
- BATF (basic leucine zipper ATF-like transcription factor)
- BSPRY (B-box and SPRY domain containing)
- BTD (biotinidase)
- C5 (complement C5)
- CA12 (carbonic anhydrase 12)
- CACNA1I (calcium voltage-gated channel subunit alpha1 I)
- CALM3 (calmodulin 3)
- CCL25 (C-C motif chemokine ligand 25)
- CDC25B (cell division cycle 25B)
- CDHR1 (cadherin related family member 1)
- CENPC (centromere protein C)
- CEP72 (centrosomal protein 72)
- CMAS (cytidine monophosphate N-acetylneuraminic acid synthetase)
- CRTC3 (CREB regulated transcription coactivator 3)
- CRY2 (cryptochrome circadian regulator 2)
- CYLD (CYLD lysine 63 deubiquitinase)
- DICER1 (dicer 1, ribonuclease III)
- DPT (dermatopontin)
- DSG2 (desmoglein 2)
- EDA (ectodysplasin A)
- EML3 (EMAP like 3)
- ERLIN1 (ER lipid raft associated 1)
- FNBP1 (formin binding protein 1)
- FOXC2 (forkhead box C2)
- GHR (growth hormone receptor)
- GPD2 (glycerol-3-phosphate dehydrogenase 2)
- GRN (granulin precursor)
- HNF4G (hepatocyte nuclear factor 4 gamma)
- HOMER2 (homer scaffold protein 2)
- HSP90B1 (heat shock protein 90 beta family member 1)
- HSPH1 (heat shock protein family H (Hsp110) member 1)
- IGHM (immunoglobulin heavy constant mu)
- KAT7 (lysine acetyltransferase 7)
- KHDRBS3 (KH RNA binding domain containing, signal transduction associated 3)
- KLHL21 (kelch like family member 21)
- LAP3 (leucine aminopeptidase 3)
- MELK (maternal embryonic leucine zipper kinase)
- NAXD (NAD(P)HX dehydratase)
- NOTCH1 (notch receptor 1)
- NREP (neuronal regeneration related protein)
- PKLR (pyruvate kinase L/R)
- PLP1 (proteolipid protein 1)
- PRY (PTPN13 like Y-linked)
- PTK2B (protein tyrosine kinase 2 beta)
- PTMA (prothymosin alpha)
- RBM15B (RNA binding motif protein 15B)
- REG1CP (regenerating family member 1 gamma, pseudogene)
- RFPL2 (ret finger protein like 2)
- RFX1 (regulatory factor X1)
- RITA1 (RBPJ interacting and tubulin associated 1)
- RPL18 (ribosomal protein L18)
- SMYD3 (SET and MYND domain containing 3)
- SORBS3 (sorbin and SH3 domain containing 3)
- SPINK2 (serine peptidase inhibitor Kazal type 2)
- STIMATE (STIM activating enhancer)
- SYNGR3 (synaptogyrin 3)
- TGM2 (transglutaminase 2)
- TLCD3A (TLC domain containing 3A)
- ZNF586 (zinc finger protein 586)

Down-regulated or lower (24):
PLEKHH3 ARHGAP25 CHD3 CRYZ SMNDC1 CCDC144A OXCT1 MBNL1 DYNLL1 BUB1 ZNF821 CACNB2 LOX DENND3 ATP5PD ADAP1 PLS1 DSP BCAT1 PLCB3 COPB2 ZNF451 FERMT2 ALDH7A1
